# TCF3 KO MOUSE GSE26788 CREEDSID GENE 1544 UP

Organism: Mus musculus (genes given as human orthologs)
Source: ChEA3 benchmark signatures
Content: genes that go up after a single transcription factor is knocked out, knocked down or overexpressed (GEO study)

Genes (211):
SORL1, KIF2C, HSP90B1, CPXM1, RPS18, HEXA, ACTB, PSMD11, RPS11, CNBP, IFT20, PFN1, RPL35, MRPL12, TFR2, CALML4, PSEN2, IFITM1, TAMALIN, DUT, NFKBIA, KRT86, UBXN6, KLHL26, TEDDM1,
HCST, HMG20B, RHOG, CLDN5, MAP1LC3B, CSNK2B, SEC61A1, CD27, SLC25A5, COPRS, PPIE, TXNL4A, APOE, ARHGDIB, EXO5, COG6, SLC39A13, ELANE, PHRF1, SCAP, MCTS1, TENT5A, UBL5, ECEL1, ARHGAP45,
UVRAG, SLC15A4, TACO1, CLEC3B, RAI2, AGPAT2, CDC42BPG, RING1, MRGBP, GATAD2A, PPRC1, RPL30, PTPRZ1, RPL12, FAM171A2, MKRN1, SSRP1, SOD2, C12orf57, KIF23, PIGZ, MMP8, JUNB, KRTAP19-1, UQCRH,
KRT83, RPS17, CNPY3, HIRIP3, FDX2, PIGQ, KRTAP6-3, ANKRD11, CCL19, GIMAP6, WDR1, GXYLT1, MAP3K5, MATK, EIF3K, RPL32, PFDN6, RPS7, CD81, RPL13A, NEAT1, FGD5, RPL37, NIT2, IDE,
HDHD3, POMP, OXTR, RPL18, RASAL3, DDX55, HP, ENOX1, GIMAP4, PIGT, NDUFA5, JTB, PTPRK, RPL17, PKM, IFITM3, KRTAP21-1, LZIC, KLK8, SPRY1, RPS3, MRPS16, GDI2, POU3F3, CDC42EP3,
HOXA5, JMJD6, RPL36A, NUPR1, FGL1, ALG2, MRPL36, RNASEK, F11R, MPO, CD63, RPS16, ANXA1, MCFD2, GPR63, TEKT5, SH3BP2, BAZ2B, DPH5, ANKRD13A, YPEL3, APEX1, THAP11, ITGB3, RPL23,
MAN1B1, PLD4, MDH2, RBM42, RPL9, TMEM176B, TMSB4X, NEU1, CWC15, BIRC5, CTDSPL, H2AZ1, RPL15, SAMD10, NXN, KRT13, OLFML2B, LARS2, CCDC148, RPL36AL, LTF, CSF2RA, KLRD1, LLPH, SQLE,
IFT43, KRTAP6-1, RPL18A, HSD17B10, LMAN2L, TNNT1, NDUFB6, TYSND1, MYL12B, TYK2, H2AX, POLR2B, LYL1, STMN1, LAMTOR2, FADS2, PINK1, RPS9, GALNT12, TRAIP, PPP1R12C, PPP1R11, SUMO1, RHOH, CLNS1A,
ZC3H18, RPL41, PGLYRP2, ANTKMT, SWI5, COL1A1, RACK1, NDUFB9, GUCA2A, EPHX2, CHCHD1
